Berbamine (dihydrochloride)_NCI-H2122
Homo sapiens, Harmonizome dataset Tahoe Therapeutics Tahoe 100M Perturbation Atlas

Berbamine (dihydrochloride) perturbation in NCI-H2122 cell line (Tahoe Therapeutics)

Set type: drug perturbation
Association: gene-drug perturbation associations by differential expression of gene following drug perturbation
Measurement: gene expression by RNA-seq

Increased expression (100):
- SLTM (SAFB like transcription modulator)
- GSK3B (glycogen synthase kinase 3 beta)
- GOLGA4 (golgin A4)
- GBE1 (1,4-alpha-glucan branching enzyme 1)
- ELL2 (elongation factor for RNA polymerase II 2)
- ZNF292 (zinc finger protein 292)
- HNRNPA2B1 (heterogeneous nuclear ribonucleoprotein A2/B1)
- DST (dystonin)
- NF1 (neurofibromin 1)
- ANXA2 (annexin A2)
- ENO1 (enolase 1)
- HSP90AB1 (heat shock protein 90 alpha family class B member 1)
- RPL12 (ribosomal protein L12)
- SETX (senataxin)
- RPS16 (ribosomal protein S16)
- DYNC1H1 (dynein cytoplasmic 1 heavy chain 1)
- APP (amyloid beta precursor protein)
- DENND1A (DENN domain containing 1A)
- CTNNB1 (catenin beta 1)
- TAX1BP1 (Tax1 binding protein 1)
- HSPA5 (heat shock protein family A (Hsp70) member 5)
- SERINC5 (serine incorporator 5)
- NIPBL (NIPBL cohesin loading factor)
- TBC1D5 (TBC1 domain family member 5)
- MT2A (metallothionein 2A)
- RAD51B (RAD51 paralog B)
- EIF3E (eukaryotic translation initiation factor 3 subunit E)
- AFF1 (ALF transcription elongation factor 1)
- XPO1 (exportin 1)
- UBE2E2 (ubiquitin conjugating enzyme E2 E2)
- TRIO (trio Rho guanine nucleotide exchange factor)
- NFAT5 (nuclear factor of activated T cells 5)
- NUP153 (nucleoporin 153)
- ITGB1 (integrin subunit beta 1)
- ARFGEF2 (ARF guanine nucleotide exchange factor 2)
- PDIA3 (protein disulfide isomerase family A member 3)
- SPARC (secreted protein acidic and cysteine rich)
- DYRK1A (dual specificity tyrosine phosphorylation regulated kinase 1A)
- TMEM165 (transmembrane protein 165)
- PTP4A2 (protein tyrosine phosphatase 4A2)
- PUM2 (pumilio RNA binding family member 2)
- GPATCH2L (G-patch domain containing 2 like)
- UBE2D3 (ubiquitin conjugating enzyme E2 D3)
- JARID2 (jumonji and AT-rich interaction domain containing 2)
- KDM3A (lysine demethylase 3A)
- FTH1 (ferritin heavy chain 1)
- PJA2 (praja ring finger ubiquitin ligase 2)
- WDFY3 (WD repeat and FYVE domain containing 3)
- HIVEP2 (HIVEP zinc finger 2)
- ERC2 (ELKS/RAB6-interacting/CAST family member 2)
- TTC3 (tetratricopeptide repeat domain 3)
- DSCAM (DS cell adhesion molecule)
- TANC1 (tetratricopeptide repeat, ankyrin repeat and coiled-coil containing 1)
- RTN4 (reticulon 4)
- KIAA1217 (KIAA1217)
- STAT1 (signal transducer and activator of transcription 1)
- ANKRD17 (ankyrin repeat domain 17)
- WAC (WW domain containing adaptor with coiled-coil)
- LAMA4 (laminin subunit alpha 4)
- IGF2BP2 (insulin like growth factor 2 mRNA binding protein 2)
- VCL (vinculin)
- CCNY (cyclin Y)
- MAP1B (microtubule associated protein 1B)
- KIF5B (kinesin family member 5B)
- NBAS (NBAS subunit of NRZ tethering complex)
- THSD4 (thrombospondin type 1 domain containing 4)
- PTPRJ (protein tyrosine phosphatase receptor type J)
- ANKHD1 (ankyrin repeat and KH domain containing 1)
- GNAS (GNAS complex locus)
- SETD5 (SET domain containing 5)
- CNOT2 (CCR4-NOT transcription complex subunit 2)
- NONO (non-POU domain containing octamer binding)
- ARHGEF12 (Rho guanine nucleotide exchange factor 12)
- ANO6 (anoctamin 6)
- SBF2 (SET binding factor 2)
- MLLT10 (MLLT10 histone lysine methyltransferase DOT1L cofactor)
- MAP3K2 (mitogen-activated protein kinase kinase kinase 2)
- RPL23 (ribosomal protein L23)
- CTNNA1 (catenin alpha 1)
- COG5 (component of oligomeric golgi complex 5)
- SF3B1 (splicing factor 3b subunit 1)
- MMAB (metabolism of cobalamin associated B)
- SMG1 (SMG1 nonsense mediated mRNA decay associated PI3K related kinase)
- B2M (beta-2-microglobulin)
- NLGN1 (neuroligin 1)
- CSNK1A1 (casein kinase 1 alpha 1)
- ANKRD11 (ankyrin repeat domain 11)
- STC1 (stanniocalcin 1)
- PIK3C2A (phosphatidylinositol-4-phosphate 3-kinase catalytic subunit type 2 alpha)
- SPTBN1 (spectrin beta, non-erythrocytic 1)
- YWHAE (tyrosine 3-monooxygenase/tryptophan 5-monooxygenase activation protein epsilon)
- ZBTB20 (zinc finger and BTB domain containing 20)
- VPS13B (vacuolar protein sorting 13 homolog B)
- MYCBP2 (MYC binding protein 2)
- EIF1 (eukaryotic translation initiation factor 1)
- MYOF (myoferlin)
- EPS8 (EGFR pathway substrate 8, signaling adaptor)
- CUL3 (cullin 3)
- PDIA6 (protein disulfide isomerase family A member 6)
- SCAF11 (SR-related CTD associated factor 11)

Decreased expression (100):
- GRB10 (growth factor receptor bound protein 10)
- ATP2C2 (ATPase secretory pathway Ca2+ transporting 2)
- SAMD4A (sterile alpha motif domain containing 4A)
- CEMIP (cell migration inducing hyaluronidase 1)
- LAMB3 (laminin subunit beta 3)
- PLAUR (plasminogen activator, urokinase receptor)
- ERRFI1 (ERBB receptor feedback inhibitor 1)
- ITGA2 (integrin subunit alpha 2)
- GAPDH (glyceraldehyde-3-phosphate dehydrogenase)
- MAST4 (microtubule associated serine/threonine kinase family member 4)
- PDE4D (phosphodiesterase 4D)
- MYO1E (myosin IE)
- GPRC5A (G protein-coupled receptor class C group 5 member A)
- COL6A3 (collagen type VI alpha 3 chain)
- AHNAK (AHNAK nucleoprotein)
- KRT17 (keratin 17)
- ADGRB3 (adhesion G protein-coupled receptor B3)
- HSP90B1 (heat shock protein 90 beta family member 1)
- RAB11FIP1 (RAB11 family interacting protein 1)
- VIM (vimentin)
- CYP1B1 (cytochrome P450 family 1 subfamily B member 1)
- ATOSA (atos homolog A)
- TM4SF1 (transmembrane 4 L six family member 1)
- PTPN12 (protein tyrosine phosphatase non-receptor type 12)
- PKM (pyruvate kinase M1/2)
- MMP1 (matrix metallopeptidase 1)
- S100A9 (S100 calcium binding protein A9)
- PITPNC1 (phosphatidylinositol transfer protein cytoplasmic 1)
- ACTG1 (actin gamma 1)
- CEACAM5 (CEA cell adhesion molecule 5)
- PDE3A (phosphodiesterase 3A)
- FRMD5 (FERM domain containing 5)
- MGAT5 (alpha-1,6-mannosylglycoprotein 6-beta-N-acetylglucosaminyltransferase)
- KYNU (kynureninase)
- RUNX1 (RUNX family transcription factor 1)
- RBM47 (RNA binding motif protein 47)
- S100A10 (S100 calcium binding protein A10)
- MXD1 (MAX dimerization protein 1)
- WASF2 (WASP family member 2)
- ABCG1 (ATP binding cassette subfamily G member 1)
- SLC24A3 (solute carrier family 24 member 3)
- MYO10 (myosin X)
- SNX9 (sorting nexin 9)
- IFIT2 (interferon induced protein with tetratricopeptide repeats 2)
- HILPDA (hypoxia inducible lipid droplet associated)
- CSDE1 (cold shock domain containing E1)
- BAIAP2L1 (BAR/IMD domain containing adaptor protein 2 like 1)
- MUC16 (mucin 16, cell surface associated)
- TRPS1 (transcriptional repressor GATA binding 1)
- CD44 (CD44 molecule (IN blood group))
- SEMA3C (semaphorin 3C)
- PTPRM (protein tyrosine phosphatase receptor type M)
- CATSPERB (catsper channel auxiliary subunit beta)
- RPS11 (ribosomal protein S11)
- BRIP1 (BRCA1 interacting DNA helicase 1)
- PEAK1 (pseudopodium enriched atypical kinase 1)
- TJP1 (tight junction protein 1)
- SACK1A (scaffolding CK1 anchoring protein A)
- NPTN (neuroplastin)
- MACF1 (microtubule actin crosslinking factor 1)
- CXCL8 (C-X-C motif chemokine ligand 8)
- NR3C1 (nuclear receptor subfamily 3 group C member 1)
- ZC3HAV1 (zinc finger CCCH-type containing, antiviral 1)
- ABHD17C (abhydrolase domain containing 17C, depalmitoylase)
- LPP (LIM domain containing preferred translocation partner in lipoma)
- ATP1B1 (ATPase Na+/K+ transporting subunit beta 1)
- LIMCH1 (LIM and calponin homology domains 1)
- UBA6 (ubiquitin like modifier activating enzyme 6)
- CORO1C (coronin 1C)
- ADAMTS6 (ADAM metallopeptidase with thrombospondin type 1 motif 6)
- DSPP (dentin sialophosphoprotein)
- NT5C2 (5'-nucleotidase, cytosolic II)
- ABI3BP (ABI family member 3 binding protein)
- IER3 (immediate early response 3)
- SLC5A3 (solute carrier family 5 member 3)
- AGAP1 (ArfGAP with GTPase domain, ankyrin repeat and PH domain 1)
- ERBIN (erbb2 interacting protein)
- APBB2 (amyloid beta precursor protein binding family B member 2)
- EXT1 (exostosin glycosyltransferase 1)
- CEACAM6 (CEA cell adhesion molecule 6)
- SERPINA1 (serpin family A member 1)
- TMSB10 (thymosin beta 10)
- POTEF (POTE ankyrin domain family member F)
- SIPA1L3 (signal induced proliferation associated 1 like 3)
- TPR (translocated promoter region, nuclear basket protein)
- BRAF (B-Raf proto-oncogene, serine/threonine kinase)
- LAMC2 (laminin subunit gamma 2)
- STEAP4 (STEAP4 metalloreductase)
- RAP1B (RAP1B, member of RAS oncogene family)
- UBE2H (ubiquitin conjugating enzyme E2 H)
- IGF2 (insulin like growth factor 2)
- ITCH (itchy E3 ubiquitin protein ligase)
- HOMER1 (homer scaffold protein 1)
- BACE2 (beta-secretase 2)
- DHRSX (dehydrogenase/reductase X-linked)
- NBEAL1 (neurobeachin like 1)
- ANTXR2 (ANTXR cell adhesion molecule 2)
- P4HB (prolyl 4-hydroxylase subunit beta)
- INTS6 (integrator complex subunit 6)
- ARF4 (ARF GTPase 4)
